Organism: Homo sapiens
Source: Harmonizome dataset Tahoe Therapeutics Tahoe 100M Perturbation Atlas
Set type: drug perturbation
Association: gene-drug perturbation associations by differential expression of gene following drug perturbation
Measurement: gene expression by RNA-seq

Increased expression (100):
EEF2, SGMS2, HSP90AB1, ZEB1, ABL2, AKAP12, RPL7, SERPINE1, RPL12, HSPA5, EXT1, RPS2, NPM1, HSP90B1, ACTG1, HSP90AA1, PPP1R15A, JMJD1C, ITGB1, RCOR1, SRRM2, RPS8, JUN, RACK1, HSPD1,
RPS6, CORO1C, MCL1, RPS12, RPS3, RPL3, EEF1A1, MYH9, RPL7A, ELL2, HNRNPA1, STC1, AGO2, UPP1, PHC2, ENTPD7, DNAJC5, ZSWIM6, EIF1, CD68, LAMB3, SET, GFPT2, RASA2, FRMD6,
TM4SF19, MAST4, EFNB2, HSPA9, RPS4X, RPL23, BHLHE40, EIF4G2, MYC, SPTAN1, PABPC1, B2M, YWHAZ, USP9X, PTPN1, SON, FLNA, RPL37A, RPS19, ETS1, RPS27A, RPL35, ATF4, EIF4B, VPS13B,
ATP13A3, EEF1G, SFTPA2, TXNRD1, YBX1, NFKB1, CTNNA1, RPS17, RUNX1, RPLP1, TLN1, ADTRP, HSPA8, CD44, FHL2, KLF10, BRD2, KIF5B, TOP1, PDIA6, MTDH, EIF5, ASAP2, CALM1, EIF4A1

Decreased expression (100):
- DLC1 (DLC1 Rho GTPase activating protein)
- LPP (LIM domain containing preferred translocation partner in lipoma)
- ZNF438 (zinc finger protein 438)
- SEMA3A (semaphorin 3A)
- PTK2 (protein tyrosine kinase 2)
- BNC2 (basonuclin zinc finger protein 2)
- TRIO (trio Rho guanine nucleotide exchange factor)
- ADAMTS6 (ADAM metallopeptidase with thrombospondin type 1 motif 6)
- TTR (transthyretin)
- NABP1 (nucleic acid binding protein 1)
- CALD1 (caldesmon 1)
- PBX3 (PBX homeobox 3)
- RBPJ (recombination signal binding protein for immunoglobulin kappa J region)
- FRMD4A (FERM domain containing 4A)
- MMAB (metabolism of cobalamin associated B)
- PCNX4 (pecanex 4)
- MTAP (methylthioadenosine phosphorylase)
- SUPT3H (SPT3 homolog, SAGA and STAGA complex component)
- RAD51B (RAD51 paralog B)
- FHIT (fragile histidine triad diadenosine triphosphatase)
- PRRC2B (proline rich coiled-coil 2B)
- DENND1A (DENN domain containing 1A)
- SAMD12 (sterile alpha motif domain containing 12)
- DIAPH3 (diaphanous related formin 3)
- ARHGEF28 (Rho guanine nucleotide exchange factor 28)
- NAV3 (neuron navigator 3)
- NF1 (neurofibromin 1)
- BIRC6 (baculoviral IAP repeat containing 6)
- ANTXR2 (ANTXR cell adhesion molecule 2)
- HERC4 (HECT and RLD domain containing E3 ubiquitin protein ligase 4)
- FLNB (filamin B)
- ZBTB20 (zinc finger and BTB domain containing 20)
- NAV2 (neuron navigator 2)
- TCF12 (transcription factor 12)
- TAS2R14 (taste 2 receptor member 14)
- SRPK2 (SRSF protein kinase 2)
- ERC1 (ELKS/RAB6-interacting/CAST family member 1)
- SNX14 (sorting nexin 14)
- ANK2 (ankyrin 2)
- IFI16 (interferon gamma inducible protein 16)
- IMMP2L (inner mitochondrial membrane peptidase subunit 2)
- LCORL (ligand dependent nuclear receptor corepressor like)
- ATXN2 (ataxin 2)
- ZNF292 (zinc finger protein 292)
- SCD (stearoyl-CoA desaturase)
- ANKRD17 (ankyrin repeat domain 17)
- RAB3IP (RAB3A interacting protein)
- EXOC4 (exocyst complex component 4)
- MROH1 (maestro heat like repeat family member 1)
- RIGI (RNA sensor RIG-I)
- SSR3 (signal sequence receptor subunit 3)
- RBM25 (RNA binding motif protein 25)
- AGAP1 (ArfGAP with GTPase domain, ankyrin repeat and PH domain 1)
- SBF2 (SET binding factor 2)
- FNDC3B (fibronectin type III domain containing 3B)
- DGKI (diacylglycerol kinase iota)
- CUX1 (cut like homeobox 1)
- ZC3HAV1 (zinc finger CCCH-type containing, antiviral 1)
- FAF1 (Fas associated factor 1)
- PARD3 (par-3 family cell polarity regulator)
- MACF1 (microtubule actin crosslinking factor 1)
- SCMH1 (Scm polycomb group protein homolog 1)
- CAMK1D (calcium/calmodulin dependent protein kinase ID)
- ANKIB1 (ankyrin repeat and IBR domain containing 1)
- TBL1XR1 (TBL1X/Y related 1)
- ZMYM2 (zinc finger MYM-type containing 2)
- CDK6 (cyclin dependent kinase 6)
- TM4SF1 (transmembrane 4 L six family member 1)
- MKLN1 (muskelin 1)
- TEAD1 (TEA domain transcription factor 1)
- MYRFL (myelin regulatory factor like)
- LRBA (LPS responsive beige-like anchor protein)
- ALCAM (activated leukocyte cell adhesion molecule)
- BBX (BBX high mobility group box domain containing)
- FUS (FUS DNA/RNA binding protein)
- NUFIP2 (nuclear FMR1 interacting protein 2)
- DDAH1 (dimethylarginine dimethylaminohydrolase 1)
- ACSL4 (acyl-CoA synthetase long chain family member 4)
- YEATS2 (YEATS domain containing 2)
- SRPK1 (SRSF protein kinase 1)
- MNAT1 (MNAT1 component of CDK activating kinase)
- SLC44A1 (solute carrier family 44 member 1)
- TRPM7 (transient receptor potential cation channel subfamily M member 7)
- BABAM2 (BRISC and BRCA1 A complex member 2)
- PRKCE (protein kinase C epsilon)
- RALY (RALY heterogeneous nuclear ribonucleoprotein)
- AKAP9 (A-kinase anchoring protein 9)
- MYSM1 (Myb like, SWIRM and MPN domains 1)
- TPD52 (tumor protein D52)
- CD2AP (CD2 associated protein)
- RBM39 (RNA binding motif protein 39)
- RAB3GAP1 (RAB3 GTPase activating protein catalytic subunit 1)
- EIF4G3 (eukaryotic translation initiation factor 4 gamma 3)
- THOC2 (THO complex subunit 2)
- GNB1 (G protein subunit beta 1)
- MSH4 (mutS homolog 4)
- SMURF1 (SMAD specific E3 ubiquitin protein ligase 1)
- GNAS (GNAS complex locus)
- DLG1 (discs large MAGUK scaffold protein 1)
- ZC3H12B (zinc finger CCCH-type containing 12B)

Set: RMC-6236_RKO
RMC-6236 perturbation in RKO cell line (Tahoe Therapeutics)
